Organism: Homo sapiens
Source: Harmonizome dataset LINCS L1000 CMAP Signatures of Differentially Expressed Genes for Small Molecules
Set type: small molecule perturbation
Association: gene-small molecule associations by differential expression of gene following small molecule perturbation
Measurement: gene expression by L1000 assay

Increased expression (75):
IFI6, SLPI, MT1E, RSRP1, ABHD4, TPBG, IFI44L, MXI1, IFITM1, SYBU, MYC, HNRNPDL, GADD45B, PILRB, BNIP3L, LYN, 1060P11.3, IFI44, SGCB, GULP1, SLC35F2, DUSP6, DHRS3, CENPE, MT1HL1,
UCHL1, ANXA1, SPARC, ABCA1, N4BP2L2, HSD17B11, DMXL2, MT1X, CCNG2, BTG1, MAFB, IFIT1, CCN3, HBP1, SAT1, KLF7, MYO6, OAS1, TSC22D3, PTPRK, NEFL, HOXB6, VIM, SOX4, VTCN1,
WSB1, SGCE, TLE1, HERC6, TGFBI, FAM13A, KDM3A, MX2, PDGFRL, FBN2, RGS2, MT1H, BDH2, KIF14, DEPP1, ZNF292, TNFSF10, TRA2A, KDM5A, MT1F, JMJD1C, CD44, CDKN1B, NRIP1, PEG10

Decreased expression (37):
- ACSL5 (acyl-CoA synthetase long chain family member 5)
- ACTA2 (actin alpha 2, smooth muscle)
- AGT (angiotensinogen)
- ARPP19 (cAMP regulated phosphoprotein 19)
- B3GNT1
- CALM1 (calmodulin 1)
- CAPN1 (calpain 1)
- CCN1 (cellular communication network factor 1)
- CCND1 (cyclin D1)
- CDC25A (cell division cycle 25A)
- CEACAM5 (CEA cell adhesion molecule 5)
- CEBPA (CCAAT enhancer binding protein alpha)
- COL3A1 (collagen type III alpha 1 chain)
- FAS (Fas cell surface death receptor)
- GATA2 (GATA binding protein 2)
- HGF (hepatocyte growth factor)
- HSPH1 (heat shock protein family H (Hsp110) member 1)
- KCNMA1 (potassium calcium-activated channel subfamily M alpha 1)
- LEPROTL1 (leptin receptor overlapping transcript like 1)
- MAT2A (methionine adenosyltransferase 2A)
- MMP12 (matrix metallopeptidase 12)
- MYLK (myosin light chain kinase)
- PHLDA2 (pleckstrin homology like domain family A member 2)
- PMP22 (peripheral myelin protein 22)
- PRKCB (protein kinase C beta)
- PTGDS (prostaglandin D2 synthase)
- RRS1 (regulator of ribosome synthesis 1)
- S100A10 (S100 calcium binding protein A10)
- SEL1L3 (SEL1L family member 3)
- SERPINB6 (serpin family B member 6)
- SFN (stratifin)
- SLC1A1 (solute carrier family 1 member 1)
- SLC27A2 (solute carrier family 27 member 2)
- SPP1 (secreted phosphoprotein 1)
- TGM2 (transglutaminase 2)
- TLCD3A (TLC domain containing 3A)
- YTHDF1 (YTH N6-methyladenosine RNA binding protein F1)

Set: BRD-K40175214_torin-1_MCF7_3_h_3.33_um
